# Allyl Alcohol-30 uM in DMSO-Rat-Primary rat hepatocytes-0.67d

Organism: Rattus norvegicus
Source: Enrichr library DrugMatrix
Set type: genes differentially expressed in rat or human cells and tissues after a compound
Resource: https://ntp.niehs.nih.gov/drugmatrix/

Up-regulated or higher (400):
A2m, Abcc2, Abhd17c, Abhd2, Acads, Ace, Acsl1, Acsl4, Acta1, Acta2, Adm, Adora3, Agt, Ajuba, Ak3, Akr1a1, Amfr, Ang, Ankrd13c, Anp32a, Anxa2, Anxa5, Apoa1, Apoa2, Apoc1,
Apoe, Appbp2, Arf4, Arfgef1, Arih1, Arl8b, Asgr1, Atp5f1c, Atp5f1d, Atp5mc1, Atp6v1a, Azgp1, Bag3, Baz1b, Bex3, Bin1, Bmp1, Bms1, Bri3, Bzw1, C13h1orf115, C1h11orf98, C1qbp, C1s, C4bpb,
Ca3, Cacul1, Calm3, Camk2g, Canx, Cavin3, Ccdc43, Ccdc51, Ccl2, Ccn2, Ccni, Cd276, Cd63, Cdh1, Cdh17, Cdv3l1, Cebpd, Cfl1, Chmp5, Chordc1, Clk2, Clta, Clu, Cnn2, Cnn3,
Cog2, Cog3, Col4a1, Comt, Cox5a, Cp, Cr1l, Creg1, Creld2, Csgalnact2, Ctf1, Ctsf, Ctsl, Cxcl1, Cxcl9, Cyb5a, Cycs, Cyp1a1, Cyp26b1, Cyp2c11, Cyp2c22, Cyp51, Dclre1a, Ddx21, Ddx39a,
Ddx50, Decr1, Dennd5a, Dennd6a, Depp1, Dgat2, Dio3, Dmac2, Dnaja2, Dpyd, Dusp22, Dusp3, Dync1i2, Dynll1, Ebpl, Eef1g, Egln1, Eif2b4, Eif3h, Eif4a1, Eif4e2, Eif4ebp1, Eif5, Elovl1, Enc1,
Enpp3, Ephx2, Esam, Esd, Ethe1, Fabp1, Fads3, Fahd2a, Fam120a, Fam162a, Fam216a, Fam98a, Fat1, Fbxl5, Fetub, Fez2, Fkbp11, Fkbp1a, Furin, Gabarap, Gbe1, Gc, Gclm, Gdi2, Gfer,
Glmp, Glod5, Gnptg, Gpm6a, Gpx2, Gripap1, Grk2, Grpel1, Gsr, Gsta2, Gstm1, Gstp1, Gtf2b, Hdhd5, Herc4, Hhex, Hif1a, Hipk2, Hmga2, Hmgn1, Hmox1, Hnrnpk, Hnrnpm, Hprt1, Hsd17b6,
Hspa5, Hspa8, Hspe1, Iars1, Ibsp, Ilk, Itgb1, Itm2c, Itprid2, Jpt2, Kcna2, Klf6, Pnp, Kmt5c, Ldha, Lmbrd1, LOC100910973, LOC685548, Lrp2, Lrrc42, Ltap1, Lypla2, Man2c1, Manf, Maob,
Mapk6, Marcksl1, Mast4, Med1, Mfge8, Mfn2, Mgat3, Mgat4b, Mgmt, Mgst1, Mrpl41, Mrps28, Mrps30, Mrps35, Mst1, Mtmr11, Mtus1, Myadm, Myh9, Ndrg1, Ndufa3, Ndufb7, Nedd4, Nek9, Neu1,
Nfe2l2, Nlgn2, Nme1, Nnt, Npc2, Npm1, Nptn, Nptxr, Nqo1, Nr0b2, Nr1h3, Nubp1, Orm1, Paics, Pccb, Pdia3, Pdia4, Pdk2, Pdlim1, Pdlim5, Pdrg1, Pecr, Pfdn2, Pgam1, Pgap6,
Pi4ka, Pigu, Pkp2, Plaat3, Plat, Plbd2, Pmvk, Pole4, Polr3a, Popdc2, Ppfibp1, Ppp2cb, Pqbp1, Prdx1, Prelid1, Prkci, Prkd2, Prkra, Procr, Prph, Prps1, Prr13, Psenen, Psma6, Psmb4,
Psmc1, Psmd2, Psme3, Ptpn2, Pts, Pttg1ip, Rab11a, Rab6a, Rabl6, Rack1, Rars2, Rbm10, Rbm8a, Rbp1, Reep6, Rexo4, Rfwd3, RGD1309362, RGD1561117, RGD1565157, Rheb, Rhoa, Rmi1, Rnf128, Rnpep,
Rpl12, Rpl23, Rpl29, Rpl32, Rpl35a, Rpl39, Rps11, Rps3a, Rps5, Rps6, Rps7-ps20, Rps8, Rpsa, Rraga, Rrp7a, Rufy1, S100a10, Scamp2, Scp2, Sdf2l1, Sec11c, Serpina10, Serpinb9, Sert1, Sertad1,
Sft2d1, Shmt2, Skic8, Slain2, Slc27a2, Slc2a1, Slc35e3, Slc3a2, Slc40a1, Smad5, Smim26, Sod1, Sod2, Sox4, Sparc, Spcs3, Spp2, Ssr2, Stap2, Stk10, Stk38, Stmn1, Stt3b, Sult1a1, Tacr1,
Tagln, Tagln2, Tbca, Tceal9, Tes, Tgm2, Tgoln2, Timm23, Timm8a1, Tm4sf4, Tm9sf2, Tmbim6, Tmed10, Tmed2, Tmem175, Tmem222, Tor1b, Tpp1, Tpt1, Trappc10, Trpc4ap, Trpm7, Tsc22d1, Ttc13, Ttn,
Tuba1b, Tubb4b, U2surp-ps1, Ube2j2, Ube2z, Ubl3, Ubqln1, Ubr7, UGT1A6, Uqcrh, Vangl1, Vdac2, Vegfa, Vkorc1, Vps11, Vps72, Wbp1l, Wdr18, Xpo1, Xylb, Yars1, Ybx3, Ypel3, Zfp36l1, Zfp688

Down-regulated or lower (200):
Icam1, Cops6, Abcf1, Cyp3a23-3a1, Ip6k1, Mvk, Ncln, Ndufb5, Cdc50a, Fabp7, Tmem41a, Serpina3c, C5h1orf174, Ppa1, Copz1, Calm2, Snw1, Grhpr, Cideb, Tars1, Pgk1, Hirip3, Selenop, Ywhah, Rnf10,
Rbis, Lgals3, Ppie, Ttc19, Ldhal1, Hp, Sdhb, Clpp, Acadvl, Mat2b, Rps17, Atp5po, Slc2a9, Wbp2, Tsku, Arhgef18, Cops9, Vtn, Srsf5, Cpq, Hrg, Nup37, Zfx, Apcs, Havcr1,
Tmem14c, Armc10, Ahcy, Rpl10, Cd2ap, Plg, Psmd4, Psma5, Cks2, Aplf, Eif3g, Dus1l, Jup, Cpb2, Lbp, Txn1, Psmb7, Rarres2, Kcnj8, Tmem43, Srsf11, Hadh, Usp48, Ube2g2, Selenow,
Serp1, C18h18orf32, Gnb1, Polr1h, Sft2d2, Hsbp1, Cnp, Taldo1, Micos10, Ube2b, Bsg, Adss2, Rexo2, Isy1, Gstt3, Atp6v1h, Rnase4, Usp18, Rps15, Ube2l6, Oas1k, Hadhb, Stk3, Slc2a2, Jtb,
Anapc2, Masp1, Vps36, Tmem205, Tprg1l, Mkln1, Ak2, Tmod3, Psmb3, Pon1, Fcf1, Cox7b, Adam15, Camk2n1, Rpl10a, Pigr, Ddi2, Il15, Rpl6, Psmc2, Plpp7, Hmgn3, Atp5mc2, Ndufb8, Alb,
Stx4, Rnf19a, Plk2, Ephx1, Irf7, Mrps5, Swi5, Mrpl53, Parp2, Fnbp4, Larp7, Slc22a18, Aldh3a2, Pgm2l1, Tmem176a, Mrps33, Arhgef7, Itih4, HSD3B, Atp6ap2, Mterf4, Uqcrc2, Mpc1, Tmem256, Cox18,
Psme1, Pfdn1, Stmp1, Pgrmc1, Wsb2, Psmd13, Cxcl11, Cstb, Timm13, Rbbp7, Puf60, Fam111a, Myo9b, Babam2, Comtd1, Orc6, Dnajb9, Lamp1, Hcfc1r1, Cox7a2l, Ptgr1, Yrdc, Cyp3a18, Hnrnpa1, Kdelr2,
Timm10, Lcn2, Apoo, Dnajc15, Lgals3bp, Lurap1l, Rnh1, Tmem128, Tulp3, Arl6ip5, Acaa2, Aldh16a1, Csde1, Vmp1, LOC684894, Uqcc2, Sc5d, Dst, Hspa4, Dhrs1, Ddx6, Ctsd, Vdac3, Snrpd1, Clcc1
